Gene list: AD-70-LA75_0.01uM
Species: Homo sapiens
Database: Harmonizome dataset NIBR DRUG-seq U2OS MoA Box Gene Expression Profiles
Description: Dose=0.01uM, Thiotepa, DNA alkylating agent;Cytochrome P450 Oxidase Inhibitors targeting CYP2B6, CYP2A6 (Novartis, 5453)
Link: https://pubchem.ncbi.nlm.nih.gov/compound/5453
Set type: drug perturbation
Association: gene-drug perturbation associations by differential expression of gene following drug perturbation
Measurement: gene expression by RNA-seq

Increased expression (16):
- RPS16 (ribosomal protein S16)
- RPL18A (ribosomal protein L18a)
- RPL28 (ribosomal protein L28)
- ZNF90 (zinc finger protein 90)
- TMSB10 (thymosin beta 10)
- APRT (adenine phosphoribosyltransferase)
- MYL2 (myosin light chain 2)
- GNAS (GNAS complex locus)
- TUBB (tubulin beta class I)
- MYL6 (myosin light chain 6)
- PPIC (peptidylprolyl isomerase C)
- RRP9 (ribosomal RNA processing 9, U3 small nucleolar RNA binding protein)
- ECI1 (enoyl-CoA delta isomerase 1)
- RPL15 (ribosomal protein L15)
- TLCD1 (TLC domain containing 1)
- ATOX1 (antioxidant 1 copper chaperone)

Decreased expression (11):
ARL16, JPT1, TPT1, DYNLL1, TPM1, RPS17, COA4, SEC61A2, RPS4X, RPS23, RPS27A
